BRD-A45333398_PERIPLOCYMARIN_MCF7_6.0_h_10.0_um
Homo sapiens, Harmonizome dataset LINCS L1000 CMAP Signatures of Differentially Expressed Genes for Small Molecules

Set type: small molecule perturbation
Association: gene-small molecule associations by differential expression of gene following small molecule perturbation
Measurement: gene expression by L1000 assay

Increased expression (77):
AKAP8L, SOX4, IER3, KDM5B, PLOD2, CHERP, KDM3A, HES1, AREG, TSC22D1, NEDD9, ATP1B1, INSIG1, ALDH1A1, SPEN, ACADVL, TMEM259, ZFP36L1, TPM4, IGF2BP3, JUN, H1-10, NFKBIA, MAFF, ID2,
SERPING1, TCF7L2, ACTN4, KLK11, SLC2A3, CYP1A1, CLEC5A, HLA-C, EGR1, ME1, NPC1, DUSP4, IL6, WEE1, LDLR, FNDC3B, SFRP1, TIPARP, IL1R2, GATA3, LAMP3, HLA-F, FOSL2, TSKU, EPCAM,
PLAUR, ADM, CCN2, SAT1, BRD4, PDLIM5, 1060P11.3, PPP1R15A, KANK1, HLA-G, BTBD3, SERPINB2, JAG1, SOX17, TACSTD2, DYRK1A, THBS1, GPC4, SCGB1A1, RBP4, CXCL8, HLA-B, CDKN1C, CUX1, MTA1,
RGCC, CTSV

Decreased expression (51):
- ADD3 (adducin 3)
- ADIRF (adipogenesis regulatory factor)
- AGPAT5 (1-acylglycerol-3-phosphate O-acyltransferase 5)
- AHNAK2 (AHNAK nucleoprotein 2)
- AMZ2 (archaelysin family metallopeptidase 2)
- ANXA4 (annexin A4)
- APPBP2 (amyloid beta precursor protein binding protein 2)
- BLNK (B cell linker)
- C6orf62 (chromosome 6 open reading frame 62)
- CBR3 (carbonyl reductase 3)
- CCNF (cyclin F)
- CPE (carboxypeptidase E)
- CRYBG1 (crystallin beta-gamma domain containing 1)
- CXCL12 (C-X-C motif chemokine ligand 12)
- CXCL13 (C-X-C motif chemokine ligand 13)
- CYP4B1 (cytochrome P450 family 4 subfamily B member 1)
- DNAJB1 (DnaJ heat shock protein family (Hsp40) member B1)
- EIF5 (eukaryotic translation initiation factor 5)
- GATM (glycine amidinotransferase)
- GPM6B (glycoprotein M6B)
- HSPA6 (heat shock protein family A (Hsp70) member 6)
- IGHD (immunoglobulin heavy constant delta)
- LONP2 (lon peptidase 2, peroxisomal)
- MAPKAPK3 (MAPK activated protein kinase 3)
- MAT2A (methionine adenosyltransferase 2A)
- METTL13 (methyltransferase 13, eEF1A N-terminus and K55)
- MGP (matrix Gla protein)
- NOL3 (nucleolar protein 3)
- PDE4B (phosphodiesterase 4B)
- POLG2 (DNA polymerase gamma 2, accessory subunit)
- PPP1R3C (protein phosphatase 1 regulatory subunit 3C)
- PWP1 (PWP1 homolog, endonuclein)
- RECQL (RecQ like helicase)
- RRS1 (regulator of ribosome synthesis 1)
- SGCE (sarcoglycan epsilon)
- SLC37A4 (solute carrier family 37 member 4)
- SPATS2L (spermatogenesis associated serine rich 2 like)
- SPINK1 (serine peptidase inhibitor Kazal type 1)
- SRPX (sushi repeat containing protein X-linked)
- STAMBP (STAM binding protein)
- THYN1 (thymocyte nuclear protein 1)
- TMEM176B (transmembrane protein 176B)
- TPBG (trophoblast glycoprotein)
- TSEN2 (tRNA splicing endonuclease subunit 2)
- USO1 (USO1 vesicle transport factor)
- UTP14A (UTP14A small subunit processome component)
- VCAM1 (vascular cell adhesion molecule 1)
- WASHC3 (WASH complex subunit 3)
- XBP1 (X-box binding protein 1)
- ZBTB20 (zinc finger and BTB domain containing 20)
- ZNF185 (zinc finger protein 185 with LIM domain)
